Set: TPSAB1
Species: Homo sapiens
Database: Harmonizome dataset LINCS L1000 CMAP CRISPR Knockout Consensus Signatures
Description: tryptase alpha/beta 1. Tryptases comprise a family of trypsin-like serine proteases, the peptidase family S1. Tryptases are enzymatically active only as heparin-stabilized tetramers, and they are resistant to all known endogenous proteinase inhibitors. Several tryptase genes are clustered on chromosome 16p13.3. These genes are characterized by several distinct features. They have a highly conserved 3' UTR and contain tandem repeat sequences at the 5' flank and 3' UTR which are thought to play a role in regulation of the mRNA stability. These genes have an intron immediately upstream of the initiator Met codon, which separates the site of transcription initiation from protein coding sequence. This feature is characteristic of tryptases but is unusual in other genes. The alleles of this gene exhibit an unusual amount of sequence variation, such that the alleles were once thought to represent two separate genes, alpha and beta 1. Beta tryptases appear to be the main isoenzymes expressed in mast cells; whereas in basophils, alpha tryptases predominate. Tryptases have been implicated as mediators in the pathogenesis of asthma and other allergic and inflammatory disorders. [provided by RefSeq, Jul 2008] (NCBI Entrez Gene Database, 7177)
Link: https://ncbi.nlm.nih.gov/gene/7177
Set type: gene perturbation
Association: gene-gene associations by differential expression of gene A following perturbation of gene B
Measurement: gene expression by L1000 assay

Increased expression (244):
MAP7, ANO10, CLU, CEACAM5, FAM107A, CHEK2, TFF3, EPHB2, PLPP3, HSPB8, RPS4Y1, WNT5A, EIF1AY, CRYAB, KDM5D, IMPA2, AKR7A2, GPM6A, EEF1A2, PRUNE2, CA2, NTS, SLC6A8, DES, HOPX,
TIMM22, ACKR3, NNMT, TRIB2, TPM2, SERPINF1, MTCL1, CNN3, TPSAB1, FGFR3, SLC4A4, CEACAM6, SLC26A2, TMEM158, ELANE, GLUL, TMEM47, PROM1, PRKAR2B, HMGCS2, FASN, CHI3L1, LGR5, GJA1, COMP,
MT1M, S100P, IDO1, CPA3, CSTA, PENK, MID1, ACTG2, GMPR, SLC38A1, RARRES1, FHL1, GATM, CASP2, STOM, HEPH, FBLN1, NXN, ALDH4A1, NEBL, LOX, CFD, LTBP1, TCIM, GRIA2,
ADARB1, SRGN, SPRY2, ABHD5, CXCL9, NTRK2, DNAJA3, MAP3K5, EPN2, DHCR24, GALNT7, CARMIL1, CENPX, CYP4B1, COL5A1, ADAM28, SLC1A1, DDAH1, PLN, PTN, KRT20, DMD, RTN2, NPY, IPO13,
ADAMTS1, NRCAM, RND3, HBB, NEFH, AQP1, BMP6, SEL1L3, GGH, RXRA, PTPRZ1, PIR, CLCA4, ADIRF, FOXC1, ABCD3, ACTC1, ALDH1A1, COXFA4, ZBTB18, CYBA, PCP4, SUB1, EMX2, CRYM,
COXFA4L2, TFPI, SLC1A3, PPP1R3C, CFB, TP63, KRT23, ELN, NPM3, WASF1, SPINK2, PUDP, PAK1IP1, FLNC, ZBTB38, NFASC, CDC42EP3, PBX1, ADM, ATP1A2, SATB2, IDE, EPHB6, MPC2, HELLS,
SNX11, VTCN1, DDX3Y, DST, DNMT3A, GCK, PAX6, SLC3A1, CA4, MEIS2, EFR3A, FCGBP, NDUFA6, SCRG1, LRRC15, KLF5, TGM2, TSPO, CHN1, PLPPR1, COL10A1, ATP2C2, PRODH, MMP12, FERMT1,
SORBS1, KRT15, PTPRN2, SPRY1, SEMA6A, CTSW, ACP3, ID4, ENPP4, PTPRD, RACGAP1, CBX7, NSF, PCLAF, CA12, PRTN3, SCGB1A1, NINJ2, CD40, TSPAN12, APLP2, GPX2, TPD52L1, TSPAN5, FAR2,
AZGP1, CCNB1, RNASE2, SPTSSA, WFDC1, LY75, LY6E, SOX9, DIXDC1, PLD3, GGTLC1, TOPORS, SCD, KRT19, MANSC1, NBL1, BCL11A, SV2B, ABCC4, APOLD1, CXCL6, IDH2, PLPP2, WEE1, EHBP1L1,
OPHN1, PMP22, GBA3, NUAK1, CRIM1, NDRG1, ACTL6A, NPAS2, PTMS, MUC5B, ZBTB20, SOSTDC1, HTATIP2, GGT1, EML3, CACNA1A, HCRT, SYNC, SORBS2

Decreased expression (220):
GNAS PEG10 XIC CXCL5 ASPN LGALS3BP PEG3 CXCL8 DHRS2 LEF1 AEBP1 GREB1 TNFAIP3 NSG1 WT1 ABLIM1 OSBPL9 FBLN5 ABCA8 CDC20 TMEM176B HSPA6 SMARCA1 THBS2 ECM1
BST2 ISG20 PLIN2 IFI27 RFTN1 GPM6B SRPX IFITM3 MX1 BMP2 ABAT SFRP4 QPCT TSPAN8 HOXB7 TFF1 RNASET2 HOXC6 SFRP1 SIRT3 ACAA1 PNMA8A LAMC2 SERPINA5 INHBA
MXRA5 MMP11 TUBB6 PRAME BCHE JAM3 HSPA1A TM9SF3 WIPI1 PDGFC PITX3 TNFSF10 MAGEA12 IMPDH2 TM4SF1 CD55 MT1X VNN1 PTHLH IFIT1 ERAP2 CHGB COL6A1 TENT5A QPRT
ADGRE5 EGFL6 S100A10 HOXB6 CLEC11A NVL FN1 HSPA2 PLCE1 F5 ADGRF5 RGS16 PLIN3 MCL1 IFI44 CD14 HLA-DRA SPARC TUBB2A BEX4 OAS1 TUBB2B AKR1B10 LAMB1 RETREG1
KYNU OAS2 TNFRSF10B SCUBE2 LMCD1 IFI44L GUCY2C REEP5 GOLGA8H CXCL1 HLA-DQA1 CFI HLA-DRB1 UBE2E3 ARG2 MAL CX3CR1 LRRFIP1 IL1A KLF6 KLF9 PLAUR LAPTM4B LPAR6 GPX7
CLTB ISG15 LIMS1 POLG2 PPIF CCN2 ARHGDIB COL4A1 AQP3 TRAF3IP2 RAB11FIP1 MAGEA3 CTNND1 TARBP1 ANXA1 IL1RN COCH IFITM2 HACD1 SLC18A1 SORL1 GAB2 VIM SNHG32 IL1B
OAS3 NELL1 MAP4K4 SPRR3 ADD3 PKD1P1 TMEM100 CTSC MSX1 DLK1 RELB SERPINB2 COL16A1 NID2 GATA6 GRK5 TMEM176A EIF4EBP1 ALB RPS27L RGS5 HLA-B A2M CD93 NRN1
GIMAP6 VDAC2 RSL1D1 MATN2 S100A12 FOSL1 IQGAP2 IL13RA2 AKAP12 MXRA7 CALCA TNS3 CXCL10 SCG5 CNIH4 CTSK PIK3IP1 FADD PRKCA AKR1C2 MAFB MYH10 CRISPLD2 ICOS PIGP
RRAGD KLF4 LY6D IGFBP3 NINJ1 ANO1 SQLE PLAAT4 DCHS1 BACH2 MT1F CLEC2D IL32 SERPINB1 POSTN SC5D TIMP1 ACTA2 SRPX2 CTSS
